Organism: Homo sapiens
Source: BioGRID ORCS
Library: GECKO v2 (CRISPRn, knockout, Cas9)
Format: Pool, positive selection
Genes scored: 16985
Analysis: MaGeCK
Hit criterion: Score.2 (p-Value) < 0.05
Study: Flint M (2019), PMID 30655525

Hits (538):
NPC1 SPNS1 SLC30A1 VPS16 CIBAR2 STARD13 KLHDC3 F9 GYPB GNPTAB ZNF646 POF1B MIR659 VPS33A IRF2BP1 CFAP92 SLC43A2 UVRAG MIR4752 MIR3691 SFMBT2 EPHX3 KCTD11 GRAMD1A MVP
ATP13A2 REG3G TNMD SNX6 TAS2R20 TUBGCP5 UTS2 NEK10 EGLN2 FKBP1B SMARCA2 DNMT3A ZNF688 PPY ERICH5 WNT6 EPPIN ARIH2OS GRIK2 FDPS BCAS2 NUS1 SRY PNMT MIR943
PLPBP CYTH2 HTR5A FOXO4 NAP1L3 ITPRIPL2 TMEM132A PTGR3 FOSL1 MIR101-2 MIR6802 LPAR5 OCM KIF13B ERF IGLL5 TMEM102 SCNN1B SLC6A8 CLEC2D FAM120B TMEM121B KRT27 SAC3D1 ETNPPL
CCZ1B NPC2 HORMAD2 GET1 PSME3 NSMCE3 CTSL HMCES KRT14 NCOA1 TRIM50 MIR4731 SLC4A1 IFI27L1 CYSLTR2 KMT2E PIK3R4 LINC02982 SF3A1 SRD5A2 MAGEB17 TNFAIP3 CD80 GMNN KRT25
OR52H1 MXRA7 ING1 TLR7 VPS18 CSNK1A1 BORCS8 KDM5D FSD1L LARP6 UPB1 CALY ADRA2C PRPF38A S100Z SLAIN2 CEBPZ ATP8B4 PBX1 TAOK1 ANKRD39 AGPAT1 MFSD12 KLHL40 MAGEC3
KRT72 SAXO2 TMOD1 DNM2 PCDH9 SOWAHB ARHGAP31 SLCO2A1 SSPN ERMAP CASTOR1 NLE1 MIR3163 PCDHGA10 KCNQ1 MIR185 EIF4A1 RAB7A MRPL2 CLDN9 MIR371A TMEM41A TSPEAR PPP1CA ANOS1
MRC1 NMS BLCAP OR52E4 DRICH1 RNF44 TM4SF1 ZHX3 CNNM1 DDX60 PCSK6 GCA LSM14A ZNF823 PPIG OPHN1 LDLRAD2 ZNF630 ALDH1L2 MRAS LBH LRRC20 KCNIP3 S1PR1 TENT4B
RNFT2 OR51F2 SI LRIG1 MIR518A2 CDADC1 SAMD4B MIR6781 TMEM86A MIR520E C1QTNF4 PRSS46P PIAS1 PIGY PGRMC2 IRF1 KCNU1 ZNF45 MKNK1 CAP1 BMF MIR6795 RBBP8 TST CYB5D1
NEDD4 MIR377 PNMA2 GLMN TTC23 ADGRL4 CEPT1 KIFAP3 HDAC6 C10orf67 TRIM41 TMX1 HTR2A MPHOSPH8 CCAR2 PXYLP1 CLCN5 PPP1R3G MIR302C SPINK1 TRIM6-TRIM34 TRMT61B MIR1180 IGSF3 HCFC2
ADCK2 VAMP5 MIR484 MIR3692 TLE1 SMR3A DDX25 SNX17 MIR4643 CAMTA2 RBM44 PPHLN1 TBCE ANK3 XKR9 ATP4B MIR6856 MIR4533 SOST STK35 ARHGAP9 MIR5693 ZIC5 CCDC90B ATP10A
MRPL49 CXCL17 EIF3J GNS MIR4450 HSD17B7 SLC37A2 RBM3 NYAP1 S100B ALPK2 TUBB6 SNRNP200 ABCF3 DMAC1 TECTB KLHL38 ZNF582 KCNA10 SAR1B STS ZC3H10 SYTL4 TNFSF11 GHRHR
MARCO ATP8B2 DOCK4 DRAM2 CERS4 THOP1 MIR1287 GRM7 MIR1266 HMGXB3 TUBB TCF3 ERAP1 MIR6786 PIK3C3 CCDC150 SYT11 ZRANB1 MAP2K3 MIR5685 MIR4750 GLYCTK VASN MIR431 ATXN7L3
TCF7 ENO2 SLC35D1 MIR4300 RNF32 HTR3D YIPF1 TMEM35B DEFB130A TGIF2-RAB5IF LGI4 WIZ SAMD8 APOM DELE1 NKTR ALAS1 HR VDAC2 NBEAL2 ELOA MRPL58 POLDIP2 FARSA GLIS2
REG1B CMTM2 PIAS2 MIR639 KRT82 CTNNBL1 SPAG1 TESK1 ABCB9 OR10H2 IFNA21 CRACR2B PBOV1 ACOT13 KRTAP3-3 PRKG1 OR6K3 PTBP3 MIR548AS C15orf40 LAIR1 NABP1 SERPINH1 ZPBP MIR6766
ZBED8L ADAMTS3 MIR135A2 PROM1 MIR4276 CEP152 ADRB1 ABCA6 PCDHGB1 NUTF2 CX3CR1 MIR500B VSNL1 PARP6 PI4K2A LGALS13 MTG1 IGSF11 MYLK2 TRAF1 CENPL PROS1 LYSMD3 ZBBX TMEM204
ACAN LRRC15 IRX3 OR9I1 OR2G2 GLI3 TET1 MIR4667 NEMP2 GPX3 MIR6761 DNASE1L1 WIPF2 GPR135 MED23 LY75-CD302 KRT78 RBM12B PITRM1 DACT1 HMGXB4 FBXO9 SEC14L4 UTP23 FUT7
HPCAL1 MVB12A LYG1 HLA-DQB2 NFIX PAPLN OR11A1 ACKR5 IFIT2 RSPH1 HIGD1C VPS41 GDF10 CEP19 NARS2 PDHA1 ASS1 NUDT10 ADCK1 KRTAP5-9 RBM20 ZNF672 MIR6885 BRK1 GIPC1
PRKAA2 ZCCHC14 MAD2L1BP UBXN11 HRH2 RAB11FIP5 GRAMD2B APOBEC3F MIR610 MIR6500 GOLT1A ACP3 TRARG1 LOXL2 SP4 JAK2 MIR6731 TAT OXCT1 TCP1 ZACN TMEM106B GUSB LINC01588 DHRS9
KRTAP4-2 PPFIA3 MAIP1 TIMP3 RPP25L NTSR2 MFAP5 MIR8084 GPRC5C C11orf48 DAD1 PATL1 CLEC14A DCAF10 LRRC74A HERC5 PAPOLA LIN7C CCNB2 CAB39 ZNF610 MIR8067 UBA2 COL6A3 MIR3184
PIM2 CIMAP1D TMED8 INCA1 RAB13 DNAJC30 SPMIP8 TIMM8A LRP1 CPNE4 TMPRSS6 DRC7 OR4F17 ARNT TNFAIP6 COQ7 CCR6 SH3BGRL3 SFTPD RANBP3 HTATIP2 DHRS13 DUSP8 FCAMR COPS7B
LRRC37A PEX26 MIR3135A MECR MIR450A2 PMEPA1 PTGS1 MIR548F4 SYNC CFD PRAMEF22 MIR4292 MPLKIP PXDC1 UCHL1 BEAN1 MIR154 MIR5701-1 PLVAP SOCS4 CRCP RPL34 PKIB MIR3658 TECR
GNAT3 HUNK MAB21L4 ARL3 STAT1 FERMT3 ZDHHC8 ZNF692 SH3RF2 DNAJC16 ARV1 NPDC1 CYP1A2

Screen: Increased resistance to virus in Huh-7.5.1, Virus: Ebola virus (Mayinga strain) 0.3 MOI
Phenotypic readout: cell proliferation|The authors exposed cells to the Ebola virus (Mayinga strain) and looked for cells whose sgRNA were enriched in the exposed cell pool, indicating loss of knock-out of the gene target protects cells from infection and subsequent death
Cells: Huh-7.5.1 (Huh-7 Cell)
Setup: Virus Exposure, 3 Days, Virus: Ebola virus (Mayinga strain) 0.3 MOI
Phenotype: response to virus
